# BB-39-DQ95_10uM

Organism: Homo sapiens
Source: Harmonizome dataset NIBR DRUG-seq U2OS MoA Box Gene Expression Profiles
Set type: drug perturbation
Association: gene-drug perturbation associations by differential expression of gene following drug perturbation
Measurement: gene expression by RNA-seq

Dose=10uM, 5-methyl-3,6-diphenylisoxazolo[4,5-c]pyridin-4(5H)-one, mgluR7 Antagonists targeting GRM7 (Novartis, 4250909)

Increased expression (2):
MYL2, MYL6

Decreased expression (2):
VPS53, ZFP36L2

Link: https://pubchem.ncbi.nlm.nih.gov/compound/4250909
